# LJP009 A549 24H-GSK-1059615-0.12

Organism: Homo sapiens
Source: Enrichr library LINCS L1000 Chem Pert
Set type: genes differentially expressed after treatment with a drug or compound
Resource: https://clue.io/

Up-regulated or higher (4):
DAPK1 PON2 TMSB15A TNFRSF21

Down-regulated or lower (6):
- CCL19 (C-C motif chemokine ligand 19)
- EGR1 (early growth response 1)
- FUT4 (fucosyltransferase 4)
- IKZF1 (IKAROS family zinc finger 1)
- IL2RG (interleukin 2 receptor subunit gamma)
- INHBA (inhibin subunit beta A)
